Organism: Homo sapiens
Source: Harmonizome dataset Tahoe Therapeutics Tahoe 100M Perturbation Atlas
Set type: drug perturbation
Association: gene-drug perturbation associations by differential expression of gene following drug perturbation
Measurement: gene expression by RNA-seq

Increased expression (100):
- PM20D1 (peptidase M20 domain containing 1)
- PDE4D (phosphodiesterase 4D)
- FGB (fibrinogen beta chain)
- POTEF (POTE ankyrin domain family member F)
- HSP90AA1 (heat shock protein 90 alpha family class A member 1)
- WWOX (WW domain containing oxidoreductase)
- TFPI2 (tissue factor pathway inhibitor 2)
- RRM2 (ribonucleotide reductase regulatory subunit M2)
- TM4SF1 (transmembrane 4 L six family member 1)
- HSP90AB1 (heat shock protein 90 alpha family class B member 1)
- PABPC1 (poly(A) binding protein cytoplasmic 1)
- RPS4Y1 (ribosomal protein S4 Y-linked 1)
- WDR43 (WD repeat domain 43)
- TPM3 (tropomyosin 3)
- SYNE2 (spectrin repeat containing nuclear envelope protein 2)
- CCNL1 (cyclin L1)
- NPM1 (nucleophosmin 1)
- NQO1 (NAD(P)H quinone dehydrogenase 1)
- CYP24A1 (cytochrome P450 family 24 subfamily A member 1)
- YBX3 (Y-box binding protein 3)
- PFN1 (profilin 1)
- FGG (fibrinogen gamma chain)
- PCBP2 (poly(rC) binding protein 2)
- EEF1A1 (eukaryotic translation elongation factor 1 alpha 1)
- USP3 (ubiquitin specific peptidase 3)
- TXNRD1 (thioredoxin reductase 1)
- RPL23 (ribosomal protein L23)
- PRKDC (protein kinase, DNA-activated, catalytic subunit)
- BIRC2 (baculoviral IAP repeat containing 2)
- RAD51B (RAD51 paralog B)
- RPS21 (ribosomal protein S21)
- DIAPH3 (diaphanous related formin 3)
- PSMD14 (proteasome 26S subunit, non-ATPase 14)
- PPP3CA (protein phosphatase 3 catalytic subunit alpha)
- DDAH1 (dimethylarginine dimethylaminohydrolase 1)
- ATAD2 (ATPase family AAA domain containing 2)
- FAM168A (family with sequence similarity 168 member A)
- ECT2 (epithelial cell transforming 2)
- RPS12 (ribosomal protein S12)
- BIRC3 (baculoviral IAP repeat containing 3)
- EIF4A1 (eukaryotic translation initiation factor 4A1)
- TPI1 (triosephosphate isomerase 1)
- NUP58 (nucleoporin 58)
- SPIDR (scaffold protein involved in DNA repair)
- AHR (aryl hydrocarbon receptor)
- NNMT (nicotinamide N-methyltransferase)
- NCOA7 (nuclear receptor coactivator 7)
- HNRNPA1 (heterogeneous nuclear ribonucleoprotein A1)
- SEMA3C (semaphorin 3C)
- MYL6 (myosin light chain 6)
- RPL4 (ribosomal protein L4)
- PDLIM5 (PDZ and LIM domain 5)
- BCLAF1 (BCL2 associated transcription factor 1)
- TFG (trafficking from ER to golgi regulator)
- DHX15 (DEAH-box helicase 15)
- OLA1 (Obg like ATPase 1)
- RTN4 (reticulon 4)
- TUBB (tubulin beta class I)
- PRR16 (proline rich 16)
- MORF4L1 (mortality factor 4 like 1)
- HNRNPA2B1 (heterogeneous nuclear ribonucleoprotein A2/B1)
- PALS1 (protein associated with LIN7 1, MAGUK p55 family member)
- RAD21 (RAD21 cohesin complex component)
- TUBA1B (tubulin alpha 1b)
- NEGR1 (neuronal growth regulator 1)
- EIF4A3 (eukaryotic translation initiation factor 4A3)
- DEK (DEK proto-oncogene)
- TTC28 (tetratricopeptide repeat domain 28)
- HNRNPA3 (heterogeneous nuclear ribonucleoprotein A3)
- ITGB1 (integrin subunit beta 1)
- RPL7 (ribosomal protein L7)
- CBX5 (chromobox 5)
- TOP2A (DNA topoisomerase II alpha)
- NUCKS1 (nuclear casein kinase and cyclin dependent kinase substrate 1)
- MTHFD2 (methylenetetrahydrofolate dehydrogenase (NADP+ dependent) 2, methenyltetrahydrofolate cyclohydrolase)
- SDC4 (syndecan 4)
- CHN1 (chimerin 1)
- CCT5 (chaperonin containing TCP1 subunit 5)
- FANCA (FA complementation group A)
- JAK1 (Janus kinase 1)
- ADAM9 (ADAM metallopeptidase domain 9)
- ASPH (aspartate beta-hydroxylase)
- WTAP (WT1 associated protein)
- SYNCRIP (synaptotagmin binding cytoplasmic RNA interacting protein)
- CAMTA1 (calmodulin binding transcription activator 1)
- KHDC4 (KH domain containing 4, pre-mRNA splicing factor)
- ATP5F1B (ATP synthase F1 subunit beta)
- BTAF1 (B-TFIID TATA-box binding protein associated factor 1)
- FXR1 (FMR1 autosomal homolog 1)
- NR4A2 (nuclear receptor subfamily 4 group A member 2)
- PRIM2 (DNA primase subunit 2)
- DDX5 (DEAD-box helicase 5)
- LRMDA (leucine rich melanocyte differentiation associated)
- TBC1D5 (TBC1 domain family member 5)
- EIF5AL1 (eukaryotic translation initiation factor 5A like 1)
- SLC38A2 (solute carrier family 38 member 2)
- ACTG1 (actin gamma 1)
- PTP4A1 (protein tyrosine phosphatase 4A1)
- PNN (pinin, desmosome associated protein)
- ZC3HAV1 (zinc finger CCCH-type containing, antiviral 1)

Decreased expression (100):
MT2A, ERO1A, PITPNC1, IGFBP3, THSD4, TRIO, PYGL, FLNB, ROBO2, EGFR, DOCK4, VIM, CMIP, FMNL2, CAVIN1, IER3, HSPA5, ERBIN, UBASH3B, ZFHX3, DOCK5, SNX14, FTH1, PLOD2, KCNMA1,
ARHGEF28, ZMYND8, CUX1, MYOF, SMURF2, MTHFD1L, OSMR, STAT3, GRAMD1B, CYP1B1, NEBL, CDK13, USP34, EIF1, CSNK1A1, NUMB, BIRC6, NDRG1, SVIL, SAMD4A, HLA-A, ITCH, FAM107B, AKAP12, CFDP1,
ASAP2, HLA-E, WAC, SQSTM1, NF1, RICTOR, PTPRM, ARHGAP26, HM13, SRGAP1, CLIP1, HIBADH, LRCH3, ACTN1, TAF1D, LOC102724023, FOXP1, RABGEF1, CEP350, LRRFIP1, NEMF, TPM4, APP, RASSF8, GFPT1,
DYNC1H1, MAML3, CHD9, SHANK2, RBM39, GPRC5A, AGAP1, SH3KBP1, SLC25A37, STC2, RUNX1, EPAS1, DIP2B, CFLAR, RBM25, BTBD9, CTBP2, ANKRD11, SCD, RSPRY1, ZEB1, CSGALNACT1, GNB1, RAP1GAP2, USP36

Gene list: Cytarabine (hydrochloride)_NCI-H2030
Cytarabine (hydrochloride) perturbation in NCI-H2030 cell line (Tahoe Therapeutics)
